Organism: Homo sapiens
Source: Harmonizome dataset LINCS L1000 CMAP Signatures of Differentially Expressed Genes for Small Molecules
Set type: small molecule perturbation
Association: gene-small molecule associations by differential expression of gene following small molecule perturbation
Measurement: gene expression by L1000 assay

Increased expression (112):
HBP1 RSL1D1 ZNF277 TPM1 ASMTL TIMP2 RGS10 FNBP1 ANXA4 CERS6 DUSP4 DSG2 LGALS3 EGFR LTA4H RIOK3 CD44 TFPI2 NAMPT LETMD1 LAMP2 LIMS1 AHNAK2 ETHE1 CUTA
ITPR3 1060P11.3 MFAP5 SERINC1 EIF3F SST MAGEA6 IFITM1 MAGEA3 GRN POLR1D MAFF RNASET2 CFD FXR1 ATP9A PLCB4 STMN2 MXRA5 FAR2 CARMIL1 HDAC9 PPL MMP7 ABCA1
MAB21L1 IL1B SNHG32 DSP NUPR1 CCNB1IP1 FTH1 CD200 NDRG1 MARK4 TOMM20 RPL36 IDS TNFSF10 CTSF EIF3E DNAJB2 IGBP1 CD55 SAT1 ZNF91 PAMR1 NPC1 BHLHE41 CAMLG
ECHDC2 RND3 RNMT TRAF3IP2 DARS1 SQSTM1 PLEKHA5 TPP1 NPM1 SSPN FXYD5 MFGE8 VAT1 IL18 MXI1 OPTN HLA-E SOD2 CTSB EIF4B MAP1B CHPT1 PLBD1 MYC CIRBP
IRF6 SPATA20 RPL22 PABPC4 GFOD1 IGF2BP2 PTX3 EIF3G F2RL1 LAMC2 DRAM1 LAMA3

Decreased expression (119):
ADI1, AGTR1, AKAP7, ASF1B, ASPM, AURKA, BCHE, BIRC5, BUB1, CA12, CA2, CCNA2, CCNF, CDC20, CDC25A, CDC42, CDC7, CDCA3, CDCA8, CDK1, CDKN3, CENPA, CEP55, CIT, CKLF,
CKS1B, CKS2, CXCL12, CXCL9, CYP51A1, DBF4, DBI, DDIT4, DEPDC1, DHCR24, DHRS2, DLGAP5, DNAJC9, EBP, EXO1, EZH2, FDFT1, FEN1, FOXM1, GAS1, GINS1, GINS2, H2AX, HACD3, HMGCS1,
HMMR, HOXC6, ICMT, IDI1, IGL, INSIG1, ITGAE, ITPR1, KCNE4, KIF14, KIF15, KIF18B, KIF20A, KPNA2, LMNB1, LRIG1, LSM4, MAP4K4, MCAM, MCM10, MKI67, MRPS16, MSMO1, MYBL1, MYCBP,
NCAPG2, NEK2, NEMP1, NET1, NSD2, NTRK2, NUDT1, NUSAP1, PBK, PDIA4, PLK1, POLR3K, PON2, POSTN, PTTG1, RAD51C, RFC5, RPA3, RRM2, SCD, SKP2, SMC2, SMC4, SPAG5, SRSF7,
STEAP1, SUV39H1, TACC3, TIMELESS, TK1, TMPO, TMT1A, TNC, TOP2A, TPSAB1, TPSB2, TPX2, TSPAN13, TUBG1, TWF1, UBE2C, UBE2S, YKT6, ZWINT

Gene set: BRD-A45498368_WYE-125132_HME1_24_h_0.37_um
